Extracellular Vesicle-Related High-Risk Medulloblastoma GSE159763 1
Homo sapiens, Enrichr library RNAseq Automatic GEO Signatures Human

Study: GSE159763
Set type: genes differentially expressed between conditions of a GEO RNA-seq study

Up-regulated or higher (250):
ABHD15 ABRAXAS2 AC240274.1 ADRA2A AGGF1 AGPAT5 AMOTL2 ANKS6 AP5B1 APCDD1 APPBP2 ARHGEF17 ATMIN ATP2B2 ATP5MF-PTCD1 B3GALT6 BAHCC1 BCDIN3D BRCA1 BTRC C14orf132 C1orf74 C21orf58 CAMKK2 CANT1
CCDC121 CCDC142 CCDC71 CCM2 CCNJL CEMP1 CENPBD1P CES2 CHAMP1 CHMP6 CHPF2 CHRNA9 CHRNB2 CHTF8 COG2 CPT2 CSPG4 CSTF2T CSTF3 CTC-326K19.6 CTD-3138B18.4 CTDSP1 CXCR5 CYB5R5 CYBC1
CYREN DCLRE1A DDI2 DDX28 DENND2A DENND4A DGCR8 DIDO1 DNAJC14 DOLK ELAC1 ENOX2 EOGT ERCC4 EXOSC2 EXTL2 FADD FAM43A FBF1 FERRY3 FJX1 FNDC5 FOXD4 FRMPD4 FZD8
GEMIN4 GEN1 GJD2 GMNC GPR62 HEATR1 HEATR3 HIF1AN HLX HPS6 HTR7P1 IL17RA INTS5 IPO5P1 ITPRIPL1 JMJD4 JRKL KAT14 KCNC1 KCNK3 KIAA0513 KIAA1614 L1TD1 LAG3 LFNG
LRFN1 LRRC17 LZTS1 MAP10 MAP1A MCF2L METTL1 MGAT5 MLH3 MMD2 MOB3A MRM1 MTHFSD MTNAP1 MYO10 NAGLU NCOA5 NDST1 NEFH NFE2L3 NLRX1 NPTX1 NRP2 NSUN2 NSUN5P1
OIP5 OSGEPL1 PAFAH2 PALB2 PALS2 PARS2 PDZRN3 PELI3 PER2 PIGW PLEKHA6 PLEKHG2 POLE2 POLR1A POLR1B POLR1G POLR3H POP1 PPFIA4 PPM1M PPP1R10 PPRC1 PRAG1 PRMT6 PSKH1
PUDP PYY QTRT2 RAPGEF5 RECQL5 RIMBP3 RNF207 RP11-111K18.1 RPL7L1 RPP14 RRP1B RTL6 SEC16A SHROOM2 SIMC1 SLA SLC16A6 SLC19A1 SLC25A32 SLC30A6 SLC33A2 SLC35B4 SLC37A3 SLC46A1 SLC7A6
SLX4 SMUG1 SPACA6 SSH1 STAG3L3 SUSD6 SYNPO TASOR TCF19 TCHP TFCP2 TGIF2 TGS1 THAP7 THNSL1 TIGD5 TLX2 TMEM186 TMEM198B TMEM250 TMEM80 TOMM40L TRAK2 TRAM2 TRIM65
TRMT1L TRMT61B TRPM7 TSPAN18 TWNK TYSND1 UBE2J2 UNC50 URB2 WDR81 XKR7 XRCC2 ZBED8 ZBTB24 ZBTB45 ZBTB9 ZC3H10 ZC3H4 ZFHX2 ZFP3 ZFP41 ZFP62 ZFP69 ZFP90 ZKSCAN1
ZKSCAN2 ZMAT1 ZNF202 ZNF252P ZNF266 ZNF302 ZNF334 ZNF347 ZNF37A ZNF37BP ZNF382 ZNF41 ZNF45 ZNF512B ZNF514 ZNF572 ZNF623 ZNF629 ZNF646 ZNF696 ZNF778 ZNF79 ZSCAN20 ZSCAN30 ZSCAN32

Down-regulated or lower (250):
ABHD4, AC006042.8, AC018738.2, AC107983.4, ADM, ALDOC, ALKBH5, ANGPTL7, ANKRD37, AP000769.1, ARC, ARLN, AS3MT, ATF3, ATF4, ATP6V1C2, BAG1, BBC3, BHLHE40, BICD1, BTG1, BTG3, C11orf96, C1QL3, C2orf69,
CALR, CBX8, CCDC12, CCDC9, CCNB1IP1, CCNL1, CCSAP, CDC42, CDK2AP2, CDKN1B, CDKN2C, CDKN2D, CITED2, CKS2, CLK1, CNBP, COX16, CREBRF, CRYAB, CSRNP1, CTD-2545G14.7, CWC15, CXADR, CXXC5, CYP51A1,
CYSTM1, DCUN1D3, DDIT3, DDIT4, DEDD2, DNAJB1, DNAJB2, DNAJB4, DNAJB9, DUSP1, DUSP10, DUSP12, DUSP2, DUSP4, DUSP8, DYNLT2, EIF1, EIF1B, EIF4A2, ERF, FAM53C, FBXO5, FDFT1, FEM1C, FGF23,
FOS, FOXG1, FOXO3, FTL, GABARAPL2, GADD45A, GADD45B, GADD45G, GALNT4, GLIPR1, GNA13, GP1BB, GS1-124K5.12, GSDMA, H1-2, H2AC18, H2AC19, H2AC25, H2AC6, H2AC8, H2BC11, H2BC18, H2BC19P, H2BC20P, H2BC21,
H2BC26, H2BC5, H2BC7, H2BC8, H3-3B, H3C10, H4C5, HAPSTR1, HBEGF, HECA, HERPUD1, HILPDA, HMGB2, HMGCS1, HSPA1B, HSPA5, HSPA6, HSPA8, HSPB1, HSPH1, IDI1, IER5, IER5L, INSIG1, JMJD6,
JUN, JUND, KCTD7, KLF10, KLF11, KLF2, KLF6, KLF9, KLHL15, KLHL24, KLHL41, KPNA4, KRT10, KRT8P36, LDLR, MAFF, MAP3K8, MARCKS, MCL1, MEX3D, MIDN, MLLT11, MSANTD4, MSL2, MSMO1,
MVD, MXD1, NAB2, NCK1, NDRG2, NEK2, NEU1, NFIL3, NFKBIA, NPM1P40, NPPC, NR4A1, NUDT15, OLR1, OSER1, PDK1, PER1, PHF13, PIM1, PIM2, PIM3, PIP4P1, PITX1, PLEKHF2, PLK2,
PNMA1, PNP, PNRC1, POFUT4, PPP1R15A, PTER, PTP4A1, RAB33B, RASSF1, RBM14-RBM4, RBM22, RBM3, RGS2, RHOB, RIOK3, RIT1, RNF103-CHMP3, RNF113A, RP11-216M21.1, RP11-437B10.1, RP11-641D5.1, RPL29P14, RPRM, RPS27L, RRAGD,
RSRC2, S100A13, SAP30, SAT1, SAT2, SBDS, SCD, SCML1, SERTAD3, SINHCAFP3, SLC25A25, SLC2A1, SLC2A3, SLC3A2, SMNDC1, SOCS6, STARD4, TAF1D, TBC1D10A, TBR1, TENT5A, TERF2IP, THAP1, TIMM10B, TIPARP,
TMED7, TMEM135, TNFRSF12A, TOR3A, TUBA1A, TUBB2B, TXNIP, UBAP1, UBC, UBE2A, UGDH, URGCP-MRPS24, VAMP2, VEGFA, WEE1, XBP1, YAF2, YOD1, YPEL5, ZBTB10, ZBTB43, ZBTB5, ZFAND2A, ZFAND5, ZMYM5
